Organism: Mus musculus
Source: Enrichr library Drug Perturbations from GEO 2014
Set type: genes differentially expressed after treatment with a drug or compound
Resource: http://www.ncbi.nlm.nih.gov/geo/

Up-regulated or higher (2477):
1110004F10Rik, 2310061I04Rik, 2310068J16Rik, 2610005L07Rik, 2610008E11Rik, 2610318N02Rik, 2900097C17RIK, 3830403N18Rik, 4921524J17Rik, 5730408K05Rik, 5830417I10Rik, 6030458C11Rik, 6820431F20Rik, a, A4galt, Aaas, Aars1, Aatf, Abcb6, Abcc1, Abcc4, Abcg2, Abhd13, Abhd17b, Abhd17c,
Abl1, Abracl, Abt1, Acaca, Acbd3, Acbd6, Acin1, Acot8, Acox1, Acp1, Actn1, Actr10, Actr3, Adamts2, Adamts5, Adamts1, Adarb1, Adat2, Adck5, Adcy6, Adgrl1, Adipor2, Adnp2, Ado, Adora2b, Adprm,
Adrm1, Aff1, Aff4, Aftph, Agfg1, Aggf1, Agl, Ago2, Agpat2, Agpat5, Ahctf1, Ahdc1, Ahnak, Ahnak2, Ahsa2, AI314180, AI837181, Aida, Aimp2, Aip, Ajuba, Ak3, Akap11, Akap13, Akap8,
Akirin2, Akr1a1, Akr1b1, Akt2, Alad, Alcam, Alg5, Alkbh3, Alkbh5, Alms1, Alyref, Amd2, Ammecr1, Ammecr1l, Amn1, Amotl2, Ampd3, Anapc13, Anapc4, Anapc5, Anapc7, Ankhd1, Ankrd1, Ankrd11, Ankrd13b,
Ankrd17, Ankrd40, Ankrd50, Ankrd52, Anln, Ano6, Anp32a, Anp32b, Antkmt, Anxa4, Ap1g1, Ap1m1, Ap1s1, Ap2a1, Ap2s1, Ap3d1, Ap3s1, Ap5s1, Apba3, Apbb2, Apeh, Apol9a, Appbp2, Aprt, Arel1,
Arf3, Arf5, Arf6, Arfgap1, Arfgef1, Arfgef2, Arglu1, Arhgap11a, Arhgap21, Arhgap22, Arhgap23, Arhgap31, Arhgap35, Arhgdia, Arhgef17, Arhgef40, Arid1a, Arid1b, Arid2, Arid5b, Arih1, Arl14ep, Arl2, Arl2bp, Arl3,
Arl4c, Arl6, Arl6ip4, Arl8b, Arln, Armcx2, Armcx3, Arpc1a, Arpc2, Arrb2, Arsj, Dok1, Asap1, Asf1a, Asf1b, Ash2l, Aspm, Asxl1, Atf1, Atf4, Atf7, Atf7ip, Atg101, Atoh7, Atp11a,
Atp1a1, Atp5f1d, Atp5if1, Atp5mc1, Atp5mc2, Atp5mc3, Atp5me, Atp5mf, Atp5mk, Atp5pd, Atp5po, Atp6v0b, Atp6v0e, Atp6v1b2, Atp6v1d, Atp6v1f, Atp6v1g1, Atxn10, Atxn1l, Atxn2l, Atxn7l3b, Auh, Aup1, Aurka, Aurkb,
Aven, Avpi1, AW555464, Axin1, B230219D22Rik, B3gat2, B4galt1, B4galt5, Babam1, Bach1, Bag3, Bahd1, Baiap3, Basp1, Bax, Baz1b, Baz2a, BC003965, BC004004, BC005624, BC016423, BC017647, BC018507, BC029722, BC052040,
BC085271, BC090627, Bcar1, Bcar3, Bcas2, Bckdk, Bcl2l1, Bcl9, Bcl9l, Bclaf1, Bcor, Bcr, Bex3, Bhlhe40, Bhlhe41, Bin3, Birc5, Birc6, Blcap, Bloc1s1, Bloc1s3, Bloc1s4, Bltp1, Bltp2, Bmp1,
Bmpr2, Bnc2, Bnip2, Bnip3, Bnip3l, Bod1, Bora, Bptf, Braf, Brcc3, Brd1, Brd2, Brd3, Brd4, Brd7, Brd8, Brix1, Brk1, Brpf1, Bsg, Btbd1, Btf3l4, Btg1, Btrc, Bub1,
Bub1b, Bub3, Bzw2, C1qbp, C1qtnf6, C2cd4b, C78339, Cachd1, Cacul1, Cacybp, Calm2, Caml, Camsap2, Camta2, Cand1, Card19, Cask, Cast, Cavin3, Cbfa2t2, Cblb, Cbx1, Cbx2, Cbx3, Cbx4,
Ccdc24, Ccdc34, Ccdc38, Ccdc6, Ccdc71, Ccdc80, Ccm2, Ccn1, Ccn2, Ccn4, Ccna2, Ccnb1, Ccnb2, Ccnf, Ccng2, Ccni, Ccnl2, Cct2, Cct5, Cct7, Cct8, Ccz1, Cd248, Cd63, Cd9,
Cdc123, Cdc20, Cdc23, Cdc25a, Cdc25b, Cdc26, Cdc42ep1, Cdc42ep2, Cdc42ep3, Cdc42ep5, Cdc42se1, Cdc42se2, Cdc5l, Cdca2, Cdca4, Cdca7, Cdca8, Cdh15, Cdh18, Cdh2, Cdip1, Cdk1, Cdk12, Cdk13, Cdk14,
Cdk17, Cdk19, Cdk2ap1, Cdk2ap2, Cdk5r1, Cdk5rap2, Cdk7, Cdk8, Cdk9, Cdkn1b, Cdkn2c, Cdkn2d, Cdon, Cdr2, Cdt1, Cdv3, Cebpb, Celf1, Cemip2, Cenpa, Cenpb, Cenpf, Cenpt, Cep20, Cers5,
Cetn3, Cetn4, Cfap20, Cfap97, Cfdp1, Cfl2, Cggbp1, Chac1, Chaf1a, Chaf1b, Chd4, Chd7, Cherp, Chmp1a, Chmp2a, Chmp2b, Chmp4b, Chrna1, Chst1, Chst12, Chst14, Chst15, Chsy1, Chtf8, Chtop,
Ciao2a, Cic, Cilk1, Cip2a, Cited2, Ckap2, Ckap2l, Cks1b, Cks2, Clasrp, Clhc1, Clic4, Clk1, Clk2, Clk3, Clp1, Clptm1, Clta, Cltc, Cluh, Cmas, Cmc2, Cmpk1, Cnbp, Cnih1,
Cnih4, Cnksr3, Cnot1, Cnot11, Cnot12, Cnot3, Cnot4, Cnot6l, Cnot8, Coa3, Cobll1, Cog3, Cog5, Col1a1, Col6a3, Commd2, Commd3, Commd5, Cops3, Cops5, Cops7a, Cops9, Coro1c, Cox5a, Cox6b1,
Cox6c, Cox7b, Cox7c-ps1, Coxfa4, Cpe, Cplane1, Cpq, Cpsf1, Cpsf3, Cpsf6, Cpsf7, Cpt2, Crat, Creb1, Creb3l1, Crebbp, Crebzf, Creld2, Crip2, Crkl, Crlf1, Crybg3, Cs, Cse1l, Csf1,
Csk, Csnk1d, Csnk1e, Csnk1g2, Csnk2a1, Csnk2a2, Cspp1, Csrnp2, Csrp2, Ctbp1, Ctc1, Ctcf, Ctdnep1, Ctdsp2, Ctr9, Ctsa, Ctxn1, Cwc15, Cwc22, Cwc27, Cxcr4, Cxxc5, Cyc1, Cyp1b1, Cyp39a1,
Cyrib, Cyth2, Cyth3, D330050I16Rik, Dab2ip, Dagla, Dbf4, Dbn1, Dcaf13, Dcaf5, Dcbld2, Dclre1a, Dctn2, Dctn3, Dctn6, Dcun1d5, Ddah2, Ddit4, Ddx20, Ddx39b, Ddx42, Ddx5, Ddx50, Ddx6, Dedd,
Degs1, Dennd10, Dennd2b, Dennd4a, Depdc1b, Dgcr6, Cit, Dhrs3, Dhx15, Dhx16, Dhx29, Dhx38, Diaph3, Dicer1, Dip2a, Disp1, Dlc1, Dlg1, Dlg5, Dlgap1, Dlst, Dlx1, Dlx3, Dmac1, Dnaaf2,
Dnaja1, Dnajb1, Dnajb12, Dnajb4, Dnajc13, Dnajc14, Dnajc19, Dnajc30, Dnajc8, Dnajc9, Dnmt1, Dnttip1, Dnttip2, Dock6, Dpf2, Dpm1, Dpy19l1, Dram2, Drc4, Drosha, Dscaml1, Dstyk, Dus1l, Dusp1, Dusp10,
Dusp14, Dusp18, Dusp2, Dusp4, Dusp6, Dusp7, Dynll2, Dynlrb1, Dynlt1a, Dyrk1a, Dyrk2, Dzip3, E2f3, E2f7, E2f8, E330018D03RIK, Edc3, Edf1, Eef1akmt1, Eef1b2, Eef2, Efnb2, Eftud2, Egfl8, Egln1,
Egln3, Egr1, Egr2, Eif1, Eif1ad4, Eif1ad6, Eif1ax, Eif1b, Eif2b2, Eif2b3, Eif2s1, Eif2s2, Eif2s3x, Eif3a, Eif3b, Eif3c, Eif3k, Eif3m, Eif4a1, Eif4a2, Eif4a3l1, Eif4b, Eif4e2, Eif4ebp1, Eif4ebp2,
Eif4enif1, Eif4g1, Eif4g3, Eif5, Eif5a, Eif5b, Eif6, Elf2, Elob, Elof1, Eme2, Emsy, Enc1, Eno1, Enpp3, Eny2, Eola1, Ep300, Epb41l1, Epb41l3, Epc1, Epc2, Ephb3, Epn1, Erbb2,
Erbin, Erc1, Erfe, Eri2, Eri3, Errfi1, Espl1, Erf, Etfa, Ets2, Evl, Ewsr1, Exosc10, Ext1, Ext2, Eya3, Eya4, Ezh1, Ezh2, F3, Fads1, Fads2, Fam111a, Fam117b, Fam120a,
Fam162a, Fam168a, Fam168b, Fam177a2, Fam20a, Fam20b, Fam20c, Fam220a, Fam32a, Fam50a, Fam76b, Fam98a, Fance, Fastkd2, Fau, Fbh1, Fbln1, Fbln2, Fbn1, Fbrs, Fbxl14, Fbxl17, Fbxl19, Fbxl3, Fbxo11,
Fbxo30, Fbxo31, Fbxo32, Fbxo42, Fbxo5, Fbxo7, Fbxw11, Fbxw2, Fcf1, Fdft1, Fdps, Fem1b, Fem1c, Fen1, Fgf7, Fgfr1, Fgfr1op2, Fhip1a, Fhip1b, Fhip2a, Fhl2, Fignl1, Filip1l, Fip1l1, Fkbp2,
Fkbp4, Fkbp7, Fkbpl, Flnc, Flrt2, Fmnl3, Fmr1, Fnbp4, Fndc3a, Fnip1, Fnta, Fosl2, Foxc1, Foxc2, Foxf2, Foxj3, Foxk2, Foxo3, Foxp4, Frmd6, Frs2, Ftl1, Ftsj3, Fubp1, Furin,
Fxyd5, Fyn, Fzd1, Fzd2, Fzd6, Fzd7, Fzr1, G0s2, G2e3, G6pd2, Gab1, Gabarap, Gabpa, Gadd45a, Gadd45b, Gak, Galnt11, Gapdh, Gapvd1, Gars1, Gas1, Gas5, Gata3, Gatad2a, Gatad2b,
Gatc, Gbf1, Gde1, Gemin4, Gemin6, Gemin7, Get3, Gga1, Ggnbp2, Gid8, Gipc1, Git1, Gja1, Gjc1, Gkap1, Gli3, Glipr1, Glipr2, Glis2, Glrx2, Gm10052, Cycs, Gm10069, Gm11810, Gm12191,
Gm13275, Gm13363, Gm13981, Gm14295, Gm14305, Gm14407, Gm15772, Gm2026, Gm4724, Gm5148, Gm5471, Gm5589, Gm5779, Gm5801, Gm5848, Gm6155, Gm6402, Gm6525, Gm7334, Gm8615, Gm9392, Gmps, Gna11, Gna13, Gnao1,
Gnaq, Gnas, Gng10, Gnl3, Golph3, Gorasp2, Gosr1, Gpat4, Gpatch2l, Gpbp1, Gpc1, Gper1, Gpi1, Gpr108, Gprc5b, Gps1, Gps2, Gramd1a, Grb2, Grina, Grn, Grpel1, Grsf1, Gse1, Gsk3a,
Gsta4, Gstp1, Gtf2b, Gtf3c2, Gtf3c4, Gtpbp4, Guk1, Gzf1, H1f0, H1f1, H1f10, H1f5, H2-T22, H2ac15, H2ac19, H2ac21, H2ac23, H2ac25, H2aj, H2ax, H2az1, H2bc14, H2bc15, H2bc24, H2bc4,
H3c1, H3c11, H3c13, H3f3a, H3f3b, H3f5, H4c14, H4c16, H4c17, H4c6, Habp4, Hapstr1, Hars1, Has2, Hat1, Hax1, Hcfc1, Hcfc2, Hdac1, Hdac2, Hdac5, Hdac7, Heatr5a, Heatr6, Heg1,
Hells, Herpud1, Herpud2, Hes1, Hexa, Hexim1, Hey1, Hif1a, Higd2a, Hint1, Hipk1, Hipk2, Hjurp, Hk1, Hlx, Hmgb1, Hmgb2, Hmgb3, Hmgcr, Hmgn1, Hmgn2, Hmgn5, Hmgxb4, Hmmr, Hmox1,
Hnrnpa0, Hnrnpa2b1, Hnrnpab, Hnrnpd, Hnrnpdl, Hnrnpf, Hnrnpl, Hnrnpll, Hnrnpr, Hnrnpu, Hnrnpul2, Hoxa9, Hoxc9, Hs6st1, Hsbp1, Hsf1, Hspa14, Hspd1, Hspe1, Hspg2, Htr1b, Htra2, Hus1, Huwe1, Iars1,
Id1, Id2, Idh3g, Ier3ip1, Ifi202b, Ifi211, Ifitm1, Ifitm2, Ifrd1, Ift57, Igbp1, Imp3, Il17ra, Il4i1b, Incenp, Inf2, Ino80, Ino80d, Inppl1, Insig1, Insr, Ints12, Ints13, Ints15, Ints3,
Ints5, Ints6, Ints7, Ints8, Ip6k1, Ip6k2, Ipo13, Ipo9, Iqsec1, Ireb2, Irf1, Irf2bp1, Irf2bp2, Irf2bpl, Irs1, Irx3, Isca1, Iscu, Ist1, Itfg1, Itgb5, Itm2b, Bri3, Itprid2, Ivns1abp,
Iws1, Jag1, Jak2, Jkamp, Jmjd1c, Jmjd6, Jmjd8, Josd1, Jtb, Jun, Jund, Kansl1, Kansl2, Kat5, Kat6b, Kat7, Kbtbd2, Kcmf1, Kcnd3, Kctd10, Kdelr1, Kdm1a, Kdm2a, Kdm3a, Kdm3b, Kdm4a,
Kdm4b, Kdm5b, Kdm6b, Keap1, Khdc4, Khsrp, Kif11, Kif14, Kif15, Kif18a, Kif18b, Kif1c, Kif23, Kif2a, Kif4, Kifbp, Klf11, Klf14, Klf16, Klf3, Klf4, Klf5, Klhdc2, Klhdc3, Klhl26,
Klhl9, Kmt2a, Kmt2b, Kmt2e, Kmt5c, Knl1, Knstrn, Kpna2, Kpna6, Kremen1, Krt14, Krtap17-1, Krtap5-5, Lama2, Lamb2, Lamp1, Laptm4a, Laptm4b, Larp1, Larp4b, Lbh, Lclat1, Lcor, Ldb1, Ldlr,
Lef1, Lemd3, Lgals3, Lgals8, Lgr4, Lifr, Lig1, Limd1, Limk1, Llph, Lmf2, Lmnb1, Lmo4, LOC636187, LOC637553, Loxl1, Lpar1, Lpar6, Lpcat1, Lpin2, Lpp, Lrch3, Lrfn4, Lrig3, Lrp10,
Lrp5, Lrp6, Lrrc17, Lsm12, Lsm7, Lsp1, Ltbp3, Ltbp4, Ltbr, Ltn1, Luc7l2, Luc7l3, Lurap1l, Lxn, Ly6a, Ly6c2, Lypla1, Lyrm4, Lztfl1, Lzts2, M6pr-ps, Maco1, Mad2l1, Maf1, Maged1,
Magi3, Magoh, Maml1, Man1a2, Man2a1, Manf, Map1s, Map2k2, Map3k11, Map3k12, Map4, Map4k2, Map4k4, Map6, Map7d1, Mapk1, Mapk1ip1l, Mapk7, Mapk8ip1, Mapk8ip3, Mapkapk2, Mapkapk5, Marchf2, Marchf5, Marchf7,
Marcks, Marcksl1, Marf1, Mark2, Mark3, Marveld1, Mast2, Mast3, Mast4, Mat2a, Mat2b, Maz, Mb21d2, Pcm1, Mbd2, Mbd6, Mbtps1, Mcl1, Mcm10, Mcrip1, Mdfic, Mdh1, Med10, Med11, Med12,
Med13, Med15, Med16, Med17, Med19, Med21, Med23, Med30, Med31, Med4, Med7, Mef2d, Megf6, Meis2, Melk, Mepce, Mettl17, Mettl6, Mettl9, Mex3a, Mex3c, Mex3d, Mfap3, Mff, Mgat4b,
Mgp, Mgst1, Mical1, Micos10, Mid1, Mid1ip1, Midn, Mink1, Minpp1, Mir1966, Mir199a-2, Mir26a-2, Mir682, Mir684-1, Mis12, Mis18a, Mis18bp1, Mix23, Mki67, Mknk2, Mkrn2, Mlf2, Mlkl, MLL2, Mmachc,
Mmp11, Mms22l, Mob3a, Mgat2, Morc2a, Morf4l1, Morf4l2, Mospd1, Mov10, Mphosph6, Mplkip, Mpst, Mrnip, Mrpl10, Mrpl12, Mrpl13, Mrpl14, Mrpl18, Mrpl2, Mrpl20, Mrpl28, Mrpl3, Mrpl38, Mrpl39, Mrpl4,
Mrpl40, Mrpl44, Mrpl51, Mrps14, Mrps16, Mrps18c, Mrps2, Mrps31, Mrps33, Mrps9, Mrtfa, Mrtfb, Msantd3, Msantd4, Msl1, Msl2, Mt1, Mta1, Mterf3, Mthfd1l, Mtmr12, Mtmr14, Mtmr3, Mtres1, Mtss1,
Mtx1, Mustn1, Mxd3, Myadm, Myg1, Myl12b, Myo10, Myod1, Myof, N4bp1, Naa20, Naa38, Nab1, Nab2, Nabp2, Naca, Nacc1, Nadk2, Nampt, Nanp, Nans, Nav1, Ncapd2, Ncapg, Ncbp1,
Ncbp3, Nck1, Nckap5l, Ncoa6, Ncor1, Ncor2, Ndc1, Ndc80, Nde1, Ndfip2, Ndst1, Ndst2, Ndufa11, Ndufb11, Ndufb5, Ndufb6, Ndufb8, Ndufc1, Ndufc2, Ndufs3, Ndufs5, Ndufs6, Ndufs7, Ndufv1, Nedd8,
Nedd9, Nek2, Nelfe, Nf1, Nfib, Nfic, Nfil3, Nfkbia, Nfkbil1, Nfxl1, Nfyc, Ngf, Ngrn, Nherf1, Nipbl, Nisch, Nktr, Nme1, Nme7, Nmt1, Noazfp, Noct, Myc, Nol9, Nomo1,
Nop53, Nopchap1, Notch1, Notch2, Notch3, Npepps, Npm1, Npm3-ps1, Nptn, Nr1d1, Nr2c2, Nr2f1, Nr2f2, Sf1, Nrbf2, Nrbp1, Nrdc, Nrp2, Nsa2, Nsd2, Nsfl1c, Nsmaf, Nsmce1, Nsmce3, Nsmce4a,
Nsmf, Ntmt1, Nudc, Nudcd2, Nudt22, Nudt4, Nufip2, Numa1, Nup153, Nup205, Nup214, Nup85, Nup88, Nup93, Nup98, Nupr1, Nutf2-ps1, Nxf1, Nxn, Nxt1, Ogt, Olfml3, Id3, Or6c8, Orc6,
ORF61, Osbpl11, Osbpl2, Oser1, Osgep, Osmr, Ostc, Oxa1l, Oxt, Pabpc4, Pabpn1, Pacs2, Pafah1b1, Pagr1a, Paip1, Paip2, Pak2, Pak4, Pakap, Pam, Pank3, Park7, Parl, Parp2, Parp4,
Parva, Pate11, Patl1, Patz1, Paxbp1, Pbdc1, Pbrm1, Pbx1, Pbx2, Pcbp1, Pcbp2, Pcdh18, Pcdh19, Pcf11, Pcgf5, Pck2, Pcna, Pcnp, Pcnt, Pcnx3, Pcolce2, Pdcd5, Pdcd6, Pdcd6ip, Pdcl3,
Pde4d, Pde6d, Pdgfa, Pdgfb, Pdgfrb, Pdhb, Pdk4, Pdlim1, Pdlim2, Pdlim4, Pdlim7, Pdp1, Pdzd9, Peak1, Pebp1, Peds1, Peg10, Pelo, Pet117, Pex13, Pex14, Pfdn2, Pfdn5, Pfdn6, Pgk1,
Pgp, Pgrmc2, Phax, Phc1, Phc2, Phf10, Phf12, Phf13, Phf20, Phf21a, Phf3, Phf5a, Phgdh, Phlda1, Phlda3, Phldb1, Phrf1, Pi4k2a, Pias1, Pias2, Pias4, Picalm, Piezo2, Pigq, Pigt,
Pigu, Pim1, Pimreg, Pin1, Pin4, Pip4p1, Pip4p2, Pitpnm1, Pitx2, Pja2, Pkm, Pak1, Plaa, Plcd3, Plcg1, Pld2, Plekha5, Plekhf1, Plekhf2, Plekhh3, Plekhm1, Plekho1, Plk1, Plk2, Plk4,
Plp2, Plpp3, Plrg1, Plxna1, Plxnd1, Pmepa1, Pml, Pmpca, Pnp, Pnrc2, Poglut2, Pogz, Pola2, Poldip2, Poldip3, Rpa2, Polr1c, Polr1d, Polr1g, Polr2a, Polr2k, Polr2l, Polr2m, Polr3a, Polr3b,
Polr3k, Polrmt, Pom121, Pomgnt1, Pomp, Ppan, Pparg, Ppcs, Ppdpf, Ppia, Ppid, Ppih, Ppm1a, Ppm1d, Ppm1g, Ppm1m, Ppp1cc, Ppp1r10, Ppp1r11, Ppp1r14b, Ppp1r15b, Ppp1r2, Ppp2r2d, Ppp2r5a, Ppp2r5d,
Ppp3cb, Ppp3cc, Ppp3r1, Ppp4r1, Ppp4r3a, Ppp6r1, Ppp6r3, Pprc1, Ppwd1, Praf2, Prcc, Prdm4, Prdm5, Prdx6, Preb, Prim1, Prkab1, Prkag1, Prkar2b, Prkcd, Prl2c4, Prmt2ip, Prmt3, Prmt5, Prpf19,
Prpf4, Prpf40a, Prpf8, Prps1, Prr11, Prr12, Prr13, Prr14l, Prr23a1, Prrc2a, Prrc2b, Prune2, Psenen, Psma1, Psma2, Psma3, Psma5, Psmb1, Psmb6, Psmc1, Psmc2, Psmc3, Psmc4, Psmd14, Psmd3,
Psmd5, Psmd8, Psmg1, Psmg2, Ptbp3, Pten, Ptger4, Ptges3, Pgf, Ptgfrn, Ptgr1, Ptgr3, Ptp4a1, Ptpn2, Ptprs, Pttg1, Puf60, Pum1, Pxdc1, Pxdn, Pxk, Pmp22, Pycr3, Qki, Qrich1,
R3hcc1, R3hdm2, Rab10, Rab11a, Rab21, Rab24, Rab28, Rab35, Rab3gap2, Rab3il1, Rab5a, Rabac1, Rabggtb, Rabif, Rac1, Racgap1, Rad1, Rad17, Rad21, Rad23b, Rad9a, Rai1, Ralgapb, Ran, Ranbp1,
Ranbp10, Ranbp3, Ranbp9, Rangrf, Rap2b, Rapgef1, Rapgef2, Raph1, Rara, Rarg, Rars1, Rbbp6, Rbbp7, Rbfox2, Rbm12b2, Rbm14, Rbm15b, Rbm17, Rbm25, Rbm27, Rbm3, Rbm33, Rbm39, Rbm42, Rbm4b,
Rbm5, Rbm8a, Rbms1, Rbx1, Rce1, Rcor2, Rdh10, Pan2, Reep4, Rela, Repin1, Reps1, Rer1, Rere, Rest, Rexo4, Rfc3, Rfc4, Rfc5, Rfk, Rfng, Rfwd3, Rgmb, Rgp1, Rgs10,
Rhbdf1, Rhob, Rhog, Ric8b, Rictor, Rims4, Ring1, Riok2, Ripk2, Rit1, Rlf, Rlim, Rmnd5b, Rn18s, Rnaseh2b, Rnd3, Rnf10, Rnf11, Rnf111, Rnf126, Rnf138, Rnf139, Rnf145, Rnf146, Rnf187,
Rnf19a, Rnf19b, Rnf2, Rnf214, Rnf216, Rnf217, Rnf26, Rnf31, Rnf38, Rnf4, Rnf41, Rnf6, Rnf8, Rnpepl1, Rnu2-10, Rnu7, Rny1, Rock1, Rpf1, Rpl12, Rpl13, Rpl14, Rpl17, Rpl18, Rpl18a,
Rpl19, Rpl21, Rpl22, Rpl23a, Rpl27, Rpl27a, Rpl28, Rpl29, Rpl3, Rpl30, Rpl31, Rpl34-ps1, Rpl35, Rpl36, Rpl37, Rpl38, Rpl39, Rpl6, Rpl7, Rpl7a, Rpl7l1, Rpl9, Rplp1, Rpp30, Rpp38,
Rprl2, Rprl3, Rps10, Rps12, Rps13, Rps14, Rps15, Rps15a, Rps15a-ps6, Rps17, Rps18, Rps19, Rps19bp1, Rps20, Rps21, Rps23, Rps24, Rps25, Rps26, Rps27a, Rps27rt, Rps28, Rps29, Rps3, Rps3a1,
Rps4x, Rps5, Rps8, Rps9, Rpsa, Rraga, Rragc, Rrp8, Rsbn1l, Rsl1d1, Rsrc2, Rtca, Rtcb, Rtf1, Rtl8b, Rtn2, Rtraf, Runx1, Runx2, Runx3, Ruvbl1, Rxra, Ryk, S100a4, S1pr1,
S1pr2, Sack1d, Safb, Samd1, Samd14, Samm50, Sap18, Sar1a, Sat1, Satb2, Sav1, Sbf1, Sbno1, Sc5d, Scaf1, Scaf11, Scaf4, Scaf8, Sccpdh, Scd1, Scx, Scyl1, Sde2, Sdf4, Sdhaf1,
Sec11a, Sec23ip, Sec24b, Sec24c, Sec24d, Sec61g, Sec62, Selenoh, Selenon, Selenoo, Sema4b, Sema4c, Senp6, Sephs1, Sephs2, Septin11, Septin9, Serbp1, Serinc2, Serpinb6a, Serpine1, Serpinf1, Sertad2, Sertad4, Setd1a,
Setd3, Setd5, Setd6, Setdb1, Wbp4, Sf3a1, Sf3a3, Sf3b1, Sf3b3, Sap130, Sfswap, Sft2d1, Sgce, Sgo2a, Sgpp1, Sgpp2, Sh2b1, Sh3bp5l, Sh3glb1, Sh3pxd2a, Sharpin, Shcbp1, Shf, Shisa4, Siah2, Sik1,
Sik2, SIP1, Six1, Six4, Ska2, Ska3, Ski, Skil, Slain2, Slc12a4, Dda1, Slc20a1, Slc23a2, Slc25a28, Slc25a36, Slc25a4, Slc25a5, Slc25a51, Slc29a1, Slc2a1, Slc30a1, Slc35a2, Slc35a4, Slc35e3, Slc35e4,
Slc38a1, Slc38a2, Slc3a2, Slc44a1, Slc44a2, Slc45a4, Slc49a4, Slc4a2, Slc50a1, Slc61a1, Slc72a1, Slc7a6, Slc9a8, Slf2, Sltm, Slx9, Smad1, Smad2, Smad3, Smad4, Smad5, Smad6, Smad7, Smap2, Smarca4,
Smarcad1, Smarcb1, Smarcc2, Smarcd1, Smarcd2, Smarce1, Smc3, Smc5, Smc6, Smdt1, Smim3, Smim30, Smn1, Smndc1, Smtn, Smurf1, Snai1, Snai2, Snhg1, Snhg5, Snip1, Snora26, Snora70, Snord15b, Snord73b,
Snrpa, Snrpb, Snrpc, Snrpd1, Snrpd2, Snw1, Snx13, Snx14, Snx22, Snx3, Snx33, Snx5, Socs2, Socs3, Socs5, Socs6, Sod1, Son, Sord, Sox4, Sox9, Spart, Spats2, Spc25, Specc1l,
Spen, Sphk2, Sppl2b, Sppl3, Spred1, Spred2, Spry2, Spryd7, Sptssa, Sqle, Sqor, Srcap, Srebf1, Srebf2, Srf, Srfbp1, Srgap2, Srp19, Srp68, Srpk1, Srrm2, Srrt, Srsf11, Srsf3, Srsf4,
Srsf5, Srsf6, Srsf7, Ss18, Ssb, Ssbp1, Ssbp2, Ssrp1, Ssu72, St13, St3gal1, Stab1, Stag1, Stam, Stard4, Stat5a, Stil, Stip1, Stk11, Stk17b, Stk24, Stk35, Stk39, Stmn1, Stmn2,
Stmp1, Stoml2, Strn4, Stx5a, STXBP3A, Stxbp5, Sub1, Sumo2, Sun2, Supt20, Supt3, Suz12, Swi5, Syde1, Sympk, Sync, Syncrip, Syne2, Synj2, Syvn1, Szt2, Tab2, Tacc2, Tacc3, Tada1,
Taf10, Taf1d, Taf3, Taf4, Taf9, Tamm41, Tanc1, Taok1, Tax1bp3, Tbc1d20, Tbc1d22a, Tbc1d9b, Tbca, Tbce, Tbl1xr1, Tbp, Tbpl1, Tcea1, Tceal8, Tceal9, Tcerg1, Tcf12, Tcf25, Tcf3, Tcf7l1,
Tcirg1, Tdg-ps2, Tdp2, Tead1, Tead2, Tead3, Tecr, Tef, Tenm3, Tent2, Terf1, Tesk1, Tesk2, Tex10, Tex52, Tfb1m, Tfdp1, Tfg, Tfpi, Tfpt, Tgfb1, Tgif1, Thap11, Thbs1, Them6,
Thoc1, Thoc7, Tigd2, Timm17a, Timm44, Tiparp, Tipin, Tiprl, Tjp1, Tjp2, Tle3, Tlk2, Tm2d1, Tma7, Tmcc2, Tmed10, Tmeff1, Tmem11, Tmem119, Tmem131, Tmem131l, Tmem132a, Tmem14c, Tmem165, Tmem168,
Tmem184b, Tmem192, Tmem223, Tmem41a, Tmem41b, Tmem45a, Tmem50a, Tmem63a, Tmem64, Tmem94, Tmem97, Tmf1, Tmod3, Tmpo, Tmsb10, Tmsb4x, Tnfaip8, Tnfrsf1a, Tnfrsf1b, Tnrc6a, Tnrc6b, Tns2, Tob1, Tomm5, Tomm70a,
Topbp1, Topors, Tor1a, Tor1aip2, Tor1b, Tox4, Tpgs1, Tpgs2, Tpm2, Tpm3, Tpr, Tra2b, Trabd, Traf4, Traf6, Trafd1, Trak2, Trap1, Trappc1, Trappc4, Trav3-3, Trib3, Trim24, Trim27, Trim28,
Trim3, Trim32, Trim33, Trim37, Trip10, Trir, Trmt10c, Trmt112, Troap, Trp53bp1, Trrap, Tsc1, Tsc22d1, Tsc22d2, Tsg101, Tshz3, Tspan3, Tspan31, Tspan4, Tspan9, Tsr3, Ttc3, Tti1, Ttyh2, Tubb2a-ps2,
Tubb2b, Tubb4b, Tubb5, Tubg1, Tubgcp4, Tufm, Tug1, Tulp4, Twf1, Twist2, Twsg1, Txn1, Txn2, Txndc11, Txndc12, Txndc17, Txndc5, Txndc9, Txnl1, Txnl4a, Tyms-ps, U2af1, U2af2, U2surp, Uba2,
Uba3, Ubap1, Ubap2, Ubap2l, Ubb-ps, Ubc, Ube2d1, Ube2d2a, Ube2d3, Ube2i, Ube2k, Ube2l3, Ube2m, Ube2o, Ube2r2, Ube2s, Ube2v2, Ube2z, Ube4b, Uba52, Ubl3, Ubl5, Ubp1, Ubqln1, Ubqln2,
Ubtd1, Ubtd2, Ubtf, Ubxn7, Ubxn8, Uchl3, Uchl5, Uck2, Ufsp2, Uhrf2, Umps, Unc119, Unc119b, Unc50, Unc5b, Uqcr10, Uqcrb, Uqcrh, Uqcrq, Usp10, Usp15, Usp19, Usp21, Usp3, Usp42,
Usp47, Usp7, Usp9x, Uspl1, Utp11, Utp14b, Utp4, Vamp2, Vamp4, Vapa, Vars1, Vasn, Vax2, Vbp1, Vcpip1, Vdac2, Vdac3, Vdr, Vegfa, Vegfb, Vegfc, Vegfd, Vezf1, Virma, Vkorc1l1,
Vmac, Vps4b, Vps54, Vrk1, Vta1, Wac, Wasf2, Washc2, Wbp1l, Wbp2, Wdhd1, Wdr26, Wdr33, Wdr43, Wdr77, Wdr81, Wdr82, Wee1, Wipf1, Wnk1, Wrnip1, Wsb1, Wsb2, Wtap, Wwtr1,
Xab2, Xbp1, Xiap, Xist, Xlr, Xpo1, Xpo6, Xpo7, Xtbd1, Ybx1, Ybx3, Yipf3, Ylpm1, Yme1l1, Ythdc1, Ythdf1, Ythdf2, Ywhab, Ywhah, Ywhaq, Yy1, Zbed3, Zbtb1, Zbtb2, Zbtb22,
Zbtb33, Zbtb38, Zc2hc1a, Zc3h12c, Zc3h13, Zc3h15, Zc3h18, Zc3h4, Zc3hc1, Zcchc14, Zcchc9, Zcrb1, Zdhhc1, Zdhhc12, Zdhhc16, Zdhhc3, Zdhhc5, Zeb1, Zfand1, Zfand3, Zfand5, Zfhx3, Zfp142, Zfp146, Zfp212,
Zfp217, Zfp251, Zfp280b, Zfp281, Zfp282, Zfp292, Zfp319, Zfp335, Zfp358, Zfp362, Zfp367, Zfp36l2, Zfp384, Zfp395, Zfp397, Zfp407, Zfp414, Zfp451, Zfp462, Zfp469, Zfp503, Zfp507, Zfp516, Zfp574, Zfp592,
Zfp609, Zfp622, Zfp623, Zfp68, Zfp687, Zfp692, Zfp703, Zfp706, Zfp738, Zfp827, Zfp84, Zfta, Zfx, Zmiz1, Zmym2, Zmynd19, Zmynd8, Znfx1, Znhit3, Znhit6, Zrsr2, Zwint, Zyx, Zzz3

Gene list: dactinomycin mus musculus gpl6246 gse21233 chdir
Study: GSE21233
